Set: DTP3_SNU-423
Species: Homo sapiens
Database: Harmonizome dataset Tahoe Therapeutics Tahoe 100M Perturbation Atlas
Description: DTP3 perturbation in SNU-423 cell line (Tahoe Therapeutics)
Set type: drug perturbation
Association: gene-drug perturbation associations by differential expression of gene following drug perturbation
Measurement: gene expression by RNA-seq

Increased expression (100):
MYH9, IGFN1, VEGFA, EEF2, COL6A3, SMAD3, NONO, SOD2, DCBLD2, HLA-B, TNIP1, CEP250, HUWE1, MLPH, AKAP12, FN1, HNRNPA1, SRRM2, SFTPA2, FAM20C, EEF1A1, HIVEP2, SERPINE1, RPL3, FLNA,
HSP90AB1, EEF1G, HLA-C, ZMIZ1, USP9X, RPS12, NAV2, NUMA1, RPS4X, RPL23, MT2A, APP, SHB, COL7A1, B2M, TRIO, RLIM, NIBAN2, ACTN1, MSN, PPP1R15A, ITGA2, CAP1, PABPC1, PLEC,
ITGA3, ANKRD11, CNOT12, HNRNPH1, APOL2, CPNE1, OGT, MYO10, DSCAM, FAT1, YBX1, ATP2B1, HMGA2, MYL6, AHR, SERINC1, YWHAG, SLC2A1, SPTAN1, AMPD3, PRKAR1A, MACF1, SUPT5H, PALM2AKAP2, HNRNPU,
CD59, UBR4, APLP2, UBA1, YWHAE, PPARD, IQGAP3, RPL37, PPP6R3, RB1CC1, DIDO1, OGA, RPS3, NFKBIZ, KIRREL1, NPM1, SON, PGK1, TMSB4X, IGF2R, NRIP1, BTAF1, KRT8, DENND5A, HNRNPA2B1

Decreased expression (100):
GAPDH, FRMD4A, PDE10A, VIM, IQCJ-SCHIP1, TANC2, TPT1, IER3, GOLGA4, IGFBP3, GBE1, SCD, MXI1, FTL, ERO1A, ZMYND8, HSPA5, HSP90B1, MARCKS, FRMPD4, PTMA, IFIT3, VCL, DIAPH2, ICAM1,
DLG1, SPARC, P4HB, UGCG, GRIN2A, TGFBI, IFI16, LAMP2, ZNF292, FTH1, ZFP36L1, MAGI2, BNIP3, MAP4, ARFGEF3, P4HA1, LOX, HILPDA, GNAS, MYOF, CTSD, SEC24A, CADM1, SPAG9, BTG1,
RPS2, ELL2, SDK1, CANX, ADM, ABI3BP, ANKRD12, GPC6, TMEM263, UBC, CALD1, IGFBP7, RPS24, PLIN2, CITED2, MKI67, STAT1, ARFGAP3, RHOBTB3, TMSB10, LCORL, ABCA1, SLC8A1, RPLP2, SFRP1,
PNRC1, STAU1, RTN4, FNIP1, HLA-E, LRRC7, PTBP3, RAI14, KMT2E, GOLGB1, RBMS3, FBXO11, CDH13, AGAP1, PALLD, DST, TAPBP, MAP4K5, CD109, AFF4, WASF2, ASCC3, NUCKS1, SLC41A2, SBF2
